Gene set: LJP006 HS578T 24H-ZSTK-474-0.12
Species: Homo sapiens
Database: Enrichr library LINCS L1000 Chem Pert
Set type: genes differentially expressed after treatment with a drug or compound
Resource: https://clue.io/

Up-regulated or higher (78):
- IGFBP2 (insulin like growth factor binding protein 2)
- THBS2 (thrombospondin 2)
- FOXD1 (forkhead box D1)
- FILIP1L (filamin A interacting protein 1 like)
- LAMC2 (laminin subunit gamma 2)
- SELENOP (selenoprotein P)
- DSP (desmoplakin)
- FOSB (FosB proto-oncogene, AP-1 transcription factor subunit)
- NPIPB3 (nuclear pore complex interacting protein family member B3)
- PLCB1 (phospholipase C beta 1)
- CDH3 (cadherin 3)
- SPRR1B (small proline rich protein 1B)
- PGGHG (protein-glucosylgalactosylhydroxylysine glucosidase)
- STK10 (serine/threonine kinase 10)
- CSTA (cystatin A)
- GDPD5 (glycerophosphodiester phosphodiesterase domain containing 5)
- EIF1AY (eukaryotic translation initiation factor 1A Y-linked)
- GPX3 (glutathione peroxidase 3)
- TFPI (tissue factor pathway inhibitor)
- WSB1 (WD repeat and SOCS box containing 1)
- PERP (p53 apoptosis effector related to PMP22)
- KRT14 (keratin 14)
- GASK1B (golgi associated kinase 1B)
- SFN (stratifin)
- ALDH1A3 (aldehyde dehydrogenase 1 family member A3)
- KRT17 (keratin 17)
- CHN2 (chimerin 2)
- IRS2 (insulin receptor substrate 2)
- MAF (MAF bZIP transcription factor)
- EGR1 (early growth response 1)
- TFAP2A (transcription factor AP-2 alpha)
- FLRT2 (fibronectin leucine rich transmembrane protein 2)
- GRN (granulin precursor)
- CD200 (CD200 molecule)
- JUP (junction plakoglobin)
- ANKRD10 (ankyrin repeat domain 10)
- PLAT (plasminogen activator, tissue type)
- N4BP2L1 (NEDD4 binding protein 2 like 1)
- LEPR (leptin receptor)
- CEBPD (CCAAT enhancer binding protein delta)
- CCN2 (cellular communication network factor 2)
- KRT6A (keratin 6A)
- TIMP3 (TIMP metallopeptidase inhibitor 3)
- P4HTM (prolyl 4-hydroxylase, transmembrane)
- ITGBL1 (integrin subunit beta like 1)
- RUNX1 (RUNX family transcription factor 1)
- COL11A1 (collagen type XI alpha 1 chain)
- HBP1 (HMG-box transcription factor 1)
- SULF1 (sulfatase 1)
- KLF5 (KLF transcription factor 5)
- PNRC1 (proline rich nuclear receptor coactivator 1)
- SATB1 (SATB homeobox 1)
- AREG (amphiregulin)
- CDH11 (cadherin 11)
- TPP1 (tripeptidyl peptidase 1)
- MFGE8 (milk fat globule EGF and factor V/VIII domain containing)
- OSBPL10 (oxysterol binding protein like 10)
- S100A2 (S100 calcium binding protein A2)
- ARID5B (AT-rich interaction domain 5B)
- KAT6B (lysine acetyltransferase 6B)
- TXNIP (thioredoxin interacting protein)
- KRT16 (keratin 16)
- ADIRF (adipogenesis regulatory factor)
- EGR3 (early growth response 3)
- LPAR6 (lysophosphatidic acid receptor 6)
- PTGIS (prostaglandin I2 synthase)
- VAV3 (vav guanine nucleotide exchange factor 3)
- TM4SF1 (transmembrane 4 L six family member 1)
- KRT18 (keratin 18)
- KCTD12 (potassium channel tetramerization domain containing 12)
- FOXO4 (forkhead box O4)
- RNASE2 (ribonuclease A family member 2)
- LDLR (low density lipoprotein receptor)
- CEACAM6 (CEA cell adhesion molecule 6)
- STAB1 (stabilin 1)
- SPATA20 (spermatogenesis associated 20)
- VCAN (versican)
- AMOTL2 (angiomotin like 2)

Down-regulated or lower (91):
SPP1, MCM3, MCM4, SLN, SDC1, CDK1, JCHAIN, PLOD2, TRIP6, CD44, EXO1, GINS1, TYMS, CA12, GINS2, FABP5, FOXM1, PFKP, DLK1, FBP1, CSE1L, PRC1, DDX10, SHCBP1, LDHB,
CDC25A, GAL, KCNJ16, RFC2, RPA2, TK1, LIG1, FANCI, PCNA, CDC6, NET1, MYBL2, NEK2, HILPDA, GNAS, RRM1, DBF4, CAPG, RFC5, RFC3, DDIT4, MCM10, MCM5, WNT5A, STC1,
GALE, TFRC, SPARCL1, NUSAP1, CDK2, AK4, BLM, NCAPH, MLLT11, MCM7, RFC4, CSRP2, LYZ, ZWINT, ALDH3A1, ASF1B, TIMELESS, RAD51, RRM2, ADM, EMP3, MAOB, RGS1, DTL, PRIM1,
DUOX2, AKR1B10, CD24, ASPH, CHI3L2, GLIPR1, GATM, CENPU, PCLAF, CKS1B, SLC39A8, NUP98, FEN1, STMN1, PBK, MELK
